CPC011 HT29 6H-3-deoxydenosine-10.0
Homo sapiens, Enrichr library LINCS L1000 Chem Pert

Set type: genes differentially expressed after treatment with a drug or compound
Resource: https://clue.io/

Up-regulated or higher (32):
ABHD5 ACSBG1 ADRB2 ARTN BBIP1 BRD3OS CCDC91 CCR1 CD93 CEP135 CNOT8 CPNE6 CTDSP1 FN1 GABBR2 IFI44L IFT81 IGFBP1 IGFBP2 IL22RA1 IL27RA ITGA2 ITGB5 KAZN KCNQ1
MFNG PRB1 PTGES SPAG1 TMEM97 ZNF132 ZWILCH

Down-regulated or lower (29):
CR2 ZNF821 RBKS KIAA0753 GATA2 PLSCR2 ITGBL1 COPZ2 MISP BUB1 CDK18 PLP1 KRT10 SLC38A6 CHN2 PTK2B SLC29A1 RTRAF CHIC2 PLA2G15 PLSCR4 ZNF83 CASKIN2 ICAM3 FKBP4
FTH1P5 CREB1 CRB1 MELK
